TNNT1
Homo sapiens, CM4AI KOLF21J CRISPRi Gene Perturbation Atlas, Harmonizome

Up-regulated genes (279):
AADACL3 ABCA9 ABCC11 ACHE ADAM17 ADGRA3 ADH4 ADORA1 AGAP2 AHCY ALDOB ALOX5AP AMOTL1 ANKRD28 AP4E1 APOBEC3G ARHGAP27 ASB17 ATXN7L2 AVPR1B AZGP1 B3GNT8 B4GALNT1 BARX1 BDKRB2
BHLHA15 BHLHA9 BRCA2 C11orf42 C11orf91 C13orf46 C16orf78 C16orf96 C9orf152 CACNA1G CALHM5 CARD18 CBLN2 CCDC14 CCNO CD79A CDK11B CEP162 CERKL CHRNA1 CIITA CLEC7A CLK2 CMTM2 CMTM5
CMTM6 COL20A1 COMMD4 COX4I2 CPHXL CPSF4L CRB1 CRLF2 CRX CSNK2A2IP CXCR6 CYP2E1 CYP2J2 DEFB124 DNAH2 DRC8 DRP2 DTWD1 DUSP10 EFEMP2 ELF4 ELFN2 ELOA2 ELP5 EMC2
EVI2A EVPL EXT2 FABP9 FAHD2A FAIM FAM117B FAM90A12 FATE1 FCRLB FHIP2B FIBIN FLOT2 FOXD4L5 FOXJ1 GABRG1 GBA3 GFI1 GHSR GIGYF2 GLT1D1 GMEB1 GNA14 GNGT2 GOLGA6L7
GPC2 GPR26 GPR61 GRIN3B H3C14 H4C12 HADHB HFE HMX1 HSD3B2 ILRUN IMPG2 INTS6 IRX1 ITGBL1 KCND3 KCNJ1 KCNJ4 KCNV1 KLF1 KLHL2 KLHL41 KLK15 LAIR1 LANCL3
LGALS14 LILRB3 LIN28B LNX1 LRP2 LRRC26 LRRC36 LRRC9 LSM10 LSM7 LY6G5B LYPD5 MAFA MAGEB17 MAL MAMLD1 MAOB MCUB MESP1 MMP13 MROH5 MRPS17 MTARC1 MYBPC2 NANOS1
NCCRP1 NHLRC4 NIPSNAP3A NKX6-2 NLRP3 NME2 NR1I3 NR4A3 NUTM2D NUTM2G OR10A4 OR2A25 OR2A42 OR2D2 OR51I2 OR51M1 OR52A5 OR56B1 OR9H1 OTULIN OVOL3 PAX7 PAX8 PCDHB11 PCDHGA12
PDCD1 PDLIM5 PDZD9 PEAR1 PGA5 PHACTR3 PIK3R6 PKHD1L1 PLA2G2A PLGLB1 PLGLB2 PMPCB POGK PPP1R15B PRB2 PRDM16 PRKAR1A PRM1 PRODH PROX2 PROZ PTGFR PTPN4 PTPN7 PTPRJ
R3HDML RAB3IP RANBP3L RFPL2 RGCC RHOQ RIN1 RNF38 RORC SALL3 SDF4 SEMA3D SEPSECS SHC2 SIM2 SLC16A11 SLC1A4 SLC22A13 SLC30A10 SLC31A2 SLC38A2 SLC6A13 SLN SMIM22 SMIM35
SMPD3 SMYD2 SOX21 SPAG6 SPATA16 SPINK4 SPINT4 SST STRADB STX3 STX6 SVOP SYCP2L SYNE3 TAFA3 TAPT1 TBCD TCN1 TEKT2 TENT5C TFAM TG TM4SF1 TM4SF4 TMEM181
TMEM186 TMEM225 TMEM235 TMEM245 TMEM272 TMEM45A TMEM72 TMIE TMIGD3 TNR TPTE TPX2 TRPV1 TRPV6 TTC36 TXNDC15 VIT VMO1 WDR38 WFDC6 WNT8A YARS1 ZBTB42 ZDHHC11 ZFP64
ZMYM3 ZNF474 ZNF584 ZNF845
